Organism: Homo sapiens
Source: Enrichr library LINCS L1000 Chem Pert
Set type: genes differentially expressed after treatment with a drug or compound
Resource: https://clue.io/

Up-regulated or higher (104):
SORBS1 TNK2 REEP4 AGRN ITGB4 ACOX1 PRG4 ESR1 SNX3 KCND3 RREB1 HGD IL13RA1 GOLGB1 MIS18A NR3C1 KATNA1 IPO7 RNF24 WASHC3 DICER1 DNAI2 BTN3A2 TADA3 ZFAND5
ENPP1 ZNF787 PPFIBP2 BRWD1 ATP2C1 CEP57 FOXO3 CHD4 ZNHIT2 CDC14B RPA1 ECEL1 ARHGAP28 NPTN ANK1 ZNHIT3 NSMAF PSMA7 NPEPL1 KHSRP SASH3 C6orf15 MLEC HDGFL3 P2RX5
RBFOX1 CFH TGM2 AAK1 APMAP ZNF783 TMEM161A ETV5 HLA-DRA MAGEC3 CLCA2 DCAF11 MACF1 TLE4 ATP5MJ CDK10 NEU2 TGS1 TMEM230 PPIA LLPH AOX1 NUPR1 CEP72 IER3IP1
KIAA0753 CD163 DDX10 ECPAS LDLRAP1 ZNF79 NUFIP1 SIGLEC8 MLNR NR3C2 CDC45 PATJ LAP3 TANK DUSP3 MARS1 NPTX1 NFATC3 FRMPD1 TAF1D ZNHIT6 LCN2 GJB5 KLHDC8A PTK2B
KDM4A ZSWIM1 PKLR ADRA1A

Down-regulated or lower (104):
ABCB8, ADAR, AFF3, AFM, AHCYL2, AHSP, AICDA, ALDH3B1, AP3S2, ASB8, ATG3, ATXN7L1, BLMH, BLOC1S1, BTRC, C2, CACNB1, CASP6, CCKBR, CCNK, CELF2, CENPS, CHD7, CHIC2, CHRNB3,
CHRNG, CLGN, CMKLR1, COMT, CRNKL1, CSGALNACT2, CSNK2A1, CSPG5, CTNND1, CTRB2, CXCR1, CYB5B, CYP2A7, CYP4F11, DACH1, DAXX, DDX18, DENND4C, DIAPH1, DNAJC2, DOK5, EDEM1, ELAVL1, ETFB, EXOSC2,
FDFT1, FOXO4, GABPB1-IT1, GABRA4, GATA3, GGCX, GNL3L, GNL3LP1, GP2, GPR88, GRM1, GSDME, GYS1, HOXA10, HTR3A, ILK, JPT2, KCNJ16, KHDC4, KLF3-AS1, MBNL1, MOG, MTERF3, MUC1, MVB12B,
NGRN, NNT, NOSIP, OR10J1, P2RY13, PCMT1, PGAP4, PHGDH, PHKB, PHKG2, PIK3C2B, PLA2G15, PPAT, PPEF1, PPP1CA, RAI14, RFX5, RSRP1, RXYLT1, SFN, SMYD3, STK25, SUGCT, TCF20, TERF2IP,
TP53BP1, TSPAN3, TWF2, TXNL4B

Gene set: CPC006 SKLU1 6H-chaetocin-0.08
